Trolox C
Homo sapiens, DSigDB

Evidence: expression signature from Connectivity Map microarrays

Down in MCF7 cells (1):
NUCKS1
